Set: Ferulic acid_HEC-1-A
Species: Homo sapiens
Database: Harmonizome dataset Tahoe Therapeutics Tahoe 100M Perturbation Atlas
Description: Ferulic acid perturbation in HEC-1-A cell line (Tahoe Therapeutics)
Set type: drug perturbation
Association: gene-drug perturbation associations by differential expression of gene following drug perturbation
Measurement: gene expression by RNA-seq

Increased expression (100):
- MYH9 (myosin heavy chain 9)
- PLEC (plectin)
- FLNA (filamin A)
- APP (amyloid beta precursor protein)
- EEF2 (eukaryotic translation elongation factor 2)
- SMAD3 (SMAD family member 3)
- FNDC3B (fibronectin type III domain containing 3B)
- ITPR3 (inositol 1,4,5-trisphosphate receptor type 3)
- ANKRD10 (ankyrin repeat domain 10)
- FLNB (filamin B)
- TBL1XR1 (TBL1X/Y related 1)
- LPP (LIM domain containing preferred translocation partner in lipoma)
- ANKRD11 (ankyrin repeat domain 11)
- TNIP1 (TNFAIP3 interacting protein 1)
- HNRNPA2B1 (heterogeneous nuclear ribonucleoprotein A2/B1)
- SEPTIN9 (septin 9)
- BHLHE40 (basic helix-loop-helix family member e40)
- PAX8 (paired box 8)
- HNRNPA1 (heterogeneous nuclear ribonucleoprotein A1)
- IGF2BP2 (insulin like growth factor 2 mRNA binding protein 2)
- MACF1 (microtubule actin crosslinking factor 1)
- AFDN (afadin, adherens junction formation factor)
- VEGFA (vascular endothelial growth factor A)
- EEF1A1 (eukaryotic translation elongation factor 1 alpha 1)
- RPL3 (ribosomal protein L3)
- LUC7L3 (LUC7 like 3 pre-mRNA splicing factor)
- PPP2R2A (protein phosphatase 2 regulatory subunit Balpha)
- CTBP2 (C-terminal binding protein 2)
- PRELID2 (PRELI domain containing 2)
- USP9X (ubiquitin specific peptidase 9 X-linked)
- AGAP1 (ArfGAP with GTPase domain, ankyrin repeat and PH domain 1)
- KDM6A (lysine demethylase 6A)
- PARD3 (par-3 family cell polarity regulator)
- WAC (WW domain containing adaptor with coiled-coil)
- TMSB4X (thymosin beta 4 X-linked)
- PPP1R15A (protein phosphatase 1 regulatory subunit 15A)
- MPRIP (myosin phosphatase Rho interacting protein)
- MED15 (mediator complex subunit 15)
- HIVEP2 (HIVEP zinc finger 2)
- ELF3 (E74 like ETS transcription factor 3)
- RAD23B (RAD23 nucleotide excision repair protein B)
- TRIO (trio Rho guanine nucleotide exchange factor)
- ZFAND3 (zinc finger AN1-type containing 3)
- ITGA3 (integrin subunit alpha 3)
- HELZ (helicase with zinc finger)
- SPTBN1 (spectrin beta, non-erythrocytic 1)
- ANXA11 (annexin A11)
- PACSIN2 (protein kinase C and casein kinase substrate in neurons 2)
- PRRC2B (proline rich coiled-coil 2B)
- ACTN4 (actinin alpha 4)
- EWSR1 (EWS RNA binding protein 1)
- ABTB2 (ankyrin repeat and BTB domain containing 2)
- WDR43 (WD repeat domain 43)
- HUWE1 (HECT, UBA and WWE domain containing E3 ubiquitin protein ligase 1)
- UBE2E2 (ubiquitin conjugating enzyme E2 E2)
- COL18A1 (collagen type XVIII alpha 1 chain)
- HSPA8 (heat shock protein family A (Hsp70) member 8)
- PSD3 (pleckstrin and Sec7 domain containing 3)
- NCKAP1 (NCK associated protein 1)
- UBR5 (ubiquitin protein ligase E3 component n-recognin 5)
- DYRK1A (dual specificity tyrosine phosphorylation regulated kinase 1A)
- CAMTA1 (calmodulin binding transcription activator 1)
- DYNC1H1 (dynein cytoplasmic 1 heavy chain 1)
- FUBP1 (far upstream element binding protein 1)
- PUM1 (pumilio RNA binding family member 1)
- SHB (SH2 domain containing adaptor protein B)
- TOP2B (DNA topoisomerase II beta)
- DHX15 (DEAH-box helicase 15)
- UBE2E1 (ubiquitin conjugating enzyme E2 E1)
- FHIP1A (FHF complex subunit HOOK interacting protein 1A)
- SUPT5H (SPT5 homolog, DSIF elongation factor subunit)
- MAL2 (mal, T cell differentiation protein 2)
- SPTAN1 (spectrin alpha, non-erythrocytic 1)
- NONO (non-POU domain containing octamer binding)
- CSNK1A1 (casein kinase 1 alpha 1)
- UPP1 (uridine phosphorylase 1)
- ZNF292 (zinc finger protein 292)
- ITGB1 (integrin subunit beta 1)
- ICAM1 (intercellular adhesion molecule 1)
- SRRM2 (serine/arginine repetitive matrix 2)
- MINK1 (misshapen like kinase 1)
- DSCAM (DS cell adhesion molecule)
- OSBPL10 (oxysterol binding protein like 10)
- TRA2B (transformer 2 beta homolog)
- EIF4G1 (eukaryotic translation initiation factor 4 gamma 1)
- NUMA1 (nuclear mitotic apparatus protein 1)
- NCOR2 (nuclear receptor corepressor 2)
- YWHAG (tyrosine 3-monooxygenase/tryptophan 5-monooxygenase activation protein gamma)
- HNRNPH1 (heterogeneous nuclear ribonucleoprotein H1)
- UBR4 (ubiquitin protein ligase E3 component n-recognin 4)
- GLS2 (glutaminase 2)
- CCNY (cyclin Y)
- GBE1 (1,4-alpha-glucan branching enzyme 1)
- YWHAE (tyrosine 3-monooxygenase/tryptophan 5-monooxygenase activation protein epsilon)
- CNOT1 (CCR4-NOT transcription complex subunit 1)
- BCAR3 (BCAR3 adaptor protein, NSP family member)
- CCNT2 (cyclin T2)
- PLEKHB2 (pleckstrin homology domain containing B2)
- MIDEAS (mitotic deacetylase associated SANT domain protein)
- DDX3X (DEAD-box helicase 3 X-linked)

Decreased expression (100):
GAPDH, FTL, MT2A, TMSB10, TPT1, RPS6, RPL35A, PTMA, HSP90AA1, HSP90B1, CCND1, RPS19, RPL12, ALCAM, RPLP1, TOP2A, RPL19, HSPA5, NUCKS1, RPS8, ACTG1, SMC4, S100A9, RPL32, S100A6,
RPL31, RPLP2, RPL34, VDAC1, RPL28, S100A10, HMGA1, RPS24, ENO1, RPS14, CALM1, RPS11, LDHA, RPS5, EIF1, HSPD1, RPL9, EIF5B, RPS27A, MT1X, GNAS, TUBA1B, ARL6IP1, DEK, RPL23,
BPTF, RPS16, SEPTIN7, RPLP0, RPS29, HMGB1, P4HA1, DSG2, RHEX, RPL7A, RPL35, CALM2, POTEF, ZFP36L1, MYL12B, RPS13, AHNAK, TPM4, PABPC1, TPI1, DCAF7, RPS20, CBX3, RPS25, YWHAB,
MYL12A, RPL27A, RPL36, IER3, RPL18, CCNI, VIM, B2M, RPL26, HSP90AB1, RPL8, DLG1, RPS23, CHCHD2, TUBB4B, RPL11, RPS15, ZBTB20, GCC2, PNRC1, GSTP1, UQCRB, SKAP2, DSTN, RPS3
